GSE173201 0 V 1 CISPLATIN HUMAN
Homo sapiens, Enrichr library RummaGEO DrugPerturbations 2025

Study: GSE173201
Set type: genes differentially expressed after treatment with a drug or compound
Resource: https://rummageo.com/

Up-regulated or higher (958):
PTPN3, CA12, HSPD1, PPIB, GNL1, TESC, CYP51A1, ENDOD1, RPL7L1, EFCAB14, PDIA4, GNPTAB, ABLIM1, OSGIN1, PRNP, GALNTL6, HES7, STX10, TOR1B, ATP10A, DNAJC6, KIFC2, RIPPLY2, POLR2B, STAMBPL1,
RNF24, MPC2, TANK, CXCL16, KCNG1, CD70, MYO6, CASP2, CABYR, KLHL18, EIF3G, EIF4G2, COL14A1, KBTBD2, FASTKD5, HTRA1, OSGIN2, NRBP2, RELL1, BLMH, SNU13, NAB2, PPP2R5A, VMA22, SLC24A4,
DKK1, HTR1F, CLEC11A, DBNDD2, CHRAC1, GATC, MICA, KNDC1, SLC30A1, RGL2, PROSER2, POU1F1, BARX1, MAD2L1BP, UBE2Q1, INTS8, CFAP70, ATAD2, STOM, ZNF584, TLE1, CA13, TSPAN9, CERCAM, EFCC1,
NFS1, PPP1R18, DLX2, UGDH, ROCK1, FKBP14, BCL2L10, CLBA1, SPATA20, UQCRHL, CCDC85B, SLC7A6, HEXIM1, CARD19, MCM8, DDIAS, CTSC, TSLP, TMEM120A, FAM9C, CREB3L2, PXMP2, FILIP1, TNFRSF21, HECA,
RHOB, TACC1, CRYGS, PSMF1, PERP, NME6, ACSL1, LRRC73, TAF2, VPS16, PSMD13, EFCAB5, INHBA, MAPK15, IGSF8, P4HB, NFATC1, AHCY, LRRCC1, CIAO1, BHLHE40, SLC25A1, ECI2, PIGC, CFAP47,
FASN, ATP5F1D, SQLE, SEMA3D, FYRD1, FAM174C, EPB41L4B, RNF168, PDLIM1, CCT3, IFIT1, KLF13, DDX27, TMED3, BTG2, SGMS2, FAM120A, SCN5A, TDRD3, SLC4A10, MATN2, CEBPA, SH3RF3, TFR2, CST3,
SND1, CPT1A, RGMB, CCNB1IP1, TACR1, MEOX1, IL17RD, PDIA6, HS6ST2, SLC39A7, SACS, WHRN, MOCOS, KIF7, ANKMY2, RPL14, MSRB3, ALCAM, MBD4, GNAI2, TMEM64, SLC25A39, RPL30, AIMP1, GPD1L,
CRIP2, NANS, HBEGF, MICB, HOXC6, ALPL, NAAA, OGG1, ITPR2, SRPRB, CENPB, PDXDC1, PAG1, GAPDH, STT3A, PABPC1, NSFL1C, SPHK1, EOMES, ADAM15, MYCL, BMAL2, SLC35E4, DUSP7, MOK,
PRICKLE3, PLD6, SYNGR2, ITGA6, MRGBP, EGR2, APOBEC3B, SERTAD1, GNAT3, RPN1, LENG9, TP53INP2, WDR72, CCPG1, VDR, PRXL2B, DYNC1LI2, RHPN1, MAFK, PSME3, LRRTM3, KANK1, GNAL, CPEB1, MMP16,
SENP6, MAFA, DUSP2, GRID1, KIF23, CDV3, NTN1, ZNF296, VEGFC, HERC5, KAZN, DENND11, MSL3, POMT1, PRX, ZNF800, ZFP91, TGFB3, CDK16, ALDH1A3, HSF2BP, BZW2, NOB1, TSLIG3A, TBR1,
ELOVL1, MOGAT2, TNFRSF12A, CDO1, PYDC1, ANKRD34B, JTB, PAPPA, TUBB3, ZFP36L2, FBL, FBN1, RPL7, KHDRBS3, CIB1, SHC1, UBXN2B, RAP2B, USF2, CITED2, MICAL2, ZC3H12C, SACK1H, SEC61A1, DLL4,
DDX5, SELENOW, PLPP5, MYO5A, HSP90AB1, NSMAF, NEIL2, SRP72, RPS6KB1, ALDH5A1, KAZALD1, CACYBP, MAP2K3, RASSF7, MAP3K21, TNFRSF19, ARFGEF1, ARTN, ZFAND4, SERINC1, DKC1, VWA1, TBC1D1, MMP3, FAM120AOS,
SLC48A1, KRT18, ATP8B3, ARL13B, TMEM51, PPP3R1, ARRDC4, VGLL3, KANSL2, LSR, EPOP, RRP7A, OPN5, IMPDH2, SELENOS, SKA1, DTX4, MCC, MAF1, HSPA12A, LYAR, EPHX2, CPNE7, DUSP5, IER5L,
HEBP2, PIGV, DLL3, AGO2, DOK4, TBC1D12, KITLG, TMA7, RASSF2, GPAM, PLXND1, SLC25A44, MMP1, SDF2L1, RPUSD4, PDPR, UNC93B1, DOK6, RPP25, YDJC, RPL41, CRACR2B, C1orf216, HSPA4L, CHST6,
PLCE1, ACTG1, SLC25A25, DHCR7, SLC39A11, EHD1, PLK2, DNAJB1, ARPIN-AP3S2, TP53I13, EPHA8, AUP1, FGF1, PLPP2, MAPKAPK3, HP1BP3, NMU, CNNM2, RPL28, TK1, GPR157, CCDC106, DYNC1I2, SAR1B, TXNDC15,
SPATA13, GNAI1, PAXX, RALY, FOXM1, NFIB, TRMT6, NSUN2, GMPPA, TRIB1, ADCK2, SOCS6, TTL, NRGN, ANKRD42, DONSON, AK4, DUSP9, MTERF3, GFUS, WDR46, DNAJB11, ARC, MYORG, CTSA,
KIF26B, IGFBP4, NRBP1, DHCR24, TNFRSF1A, SH3BGRL3, TADA2B, PPP2R2C, GPR176, RAB32, TRAP1, TPMT, IER5, TIMM13, TIMCC, VAMP1, LOC102724428, CARNS1, PLIN2, EDEM1, PRDX5, GALNT17, PGAM5, KAT2A, PTP4A2,
CYB5D1, GALNT14, TMX4, ZNF263, CHMP4C, MYC, IL27RA, SLC6A8, SLC27A2, DLGAP2, RMP64, ECEL1, SIRT1, TGOLN2, SCD5, KCNH3, SH3KBP1, ADAMTS15, REEP2, SAMHD1, RRP36, SARAF, PWP1, LRRC59, MICOS10-NBL1,
ZDHHC23, CAMK4, ANTXR1, ELF4, CLDN11, TICAM1, POTEF, ABHD15, GUCY1A1, ANKRD18A, PREB, RNF212, LRATD2, CACNA1H, FRMD8, SLC4A4, CAPRIN2, RPS2, MDK, GRPEL1, PUS7L, IFIT2, IVNS1ABP, CBLN2, LY6E,
HSPA1B, EML6, FAM110A, SLC20A1, PCSK5, WLS, CORO6, PITRM1, NPTX1, RPL31, NOA1, PGM1, GIT1, POLR2H, DPYSL3, UTF1, CDKN1B, SSH3, ZNF704, ADAMTSL4, LEMD3, RBBP7, ATP6V1G1, GOLGA8B, SHROOM1,
ST3GAL1, CYP27B1, PTPN21, CCNI, UBC, LZTR1, BMP8A, PGM2, NT5C2, CENPN, F12, PNPLA8, SOX7, SH3BP5, PEBP1, EEF1G, IFRD2, NPAS2, EIF5, CC2D2A, CKB, PLK3, CRELD1, ATL3, COL23A1,
ITPA, NNT, OR2B2, JUN, LYN, UFC1, PACSIN3, NKX2-3, TBC1D30, PPY, SEMA3C, PRPS2, TTC7A, MATK, METRNL, MFSD2A, METTL1, MOGS, KCNIP3, ASPM, RPS27A, TMUB1, RTL6, GLDC, SMARCD3,
COL11A1, TXNDC5, NPAS1, PIKFYVE, DPM2, PIK3R1, TMEM54, TUBB2A, PTDSS1, RB1CC1, NT5C3B, NCR3LG1, POU6F1, ALAS1, LGALS1, ANXA2, KLHL2, TNK1, FSTL3, RNASEH2A, MKRN2, TMEM52, HSP90B1, DERL3, FOS,
NOP56, NQO2, CSRNP1, TNFRSF10D, PPARG, SNAI1, MCOLN2, PALM2AKAP2, TIMP1, FGF10, AOPEP, MAT2A, DOCK5, ARFGAP3, BAG1, FKBP1A, TMEM38A, TBC1D20, CTSZ, CFAP157, ANTKMT, EIF3I, MZT2A, SHCBP1, FDX1,
MRPS2, TMEM26, UBB, STUB1, TBX1, TMF1, HOXC10, RCN3, ZFP36L1, NOLC1, HOXB13, HARS1, RPL36A, PLS1, SLC4A2, GDF11, AIRIM, NBEAL2, RTN4RL2, MCUB, RPL36, SCGB1D1, ADORA2B, IMPDH1, SLC1A1,
ZDHHC5, ITPR3, FAM50A, FUT4, GIMD1, RRP9, RFNG, MEIOC, BOP1, GNB3, NUCB2, ZBTB41, RIPK2, CNST, PWP2, RNF139, DOP1B, ARG2, SOX8, PTCHD4, MTMR11, CD9, MLEC, BCL2L2, SRXN1,
RPL7A, CD46, GUCY1B1, CHD6, STEAP3, COL3A1, LARGE2, ZNF276, FAM111A, TAOK2, LURAP1L, RTTN, DKK2, CDK5RAP3, NKX2-5, RAB11FIP4, RECQL4, RPS6KA4, DDB2, GOLGA1, MAP3K5, IMP4, PLK5, CBARP, PITX1,
ANKH, STXBP2, FXYD5, CAMK1D, RPL19, CDR2, ZNF778, FAM163B, ARRDC2, PFKP, NR1D1, GJA3, ARHGEF4, MIURF, TIGD5, P4HA2, CHRNA5, IDH3B, PHLDA2, ZYG11A, SLC67A2, MAP9, PDGFC, OLFM1, SLC9A7,
PRDX4, ASPNAT, LMX1B, DELE1, RASSF1, IFRD1, SYAP1, CCT6A, CFH, MLH3, HMX1, IFI30, KIF2C, ASL, GRIN2B, CDC25B, FAM91A1, ESRRA, PDCD5, HEXB, ASPHD1, NPM3, PCDH10, CPSF1, MTDH,
SLC39A13, ADISSP, STOX2, SDE2, SDK2, TAGLN2, ZNF703, JAG2, RELA, RASL11B, IQGAP1, TYRO3, BRI3BP, SLC50A1, DEF6, VPS72, ATG101, NR2C2AP, PYGL, RDX, PVR, ZNF706, ATP2B4, TUBA1B, JMJD6,
EGR1, MNX1, STARD5, EPHB2, CSPG5, TLE2, HMGCR, UNC13C, CISD3, CD55, TDO2, BID, PRKCA, DDRGK1, ZNF217, GDE1, THAP11, SNRPB, ECHDC2, SORBS1, MCRIP2, FDFT1, SEC24D, PSMD14, GALNS,
PABPC4, CCNL2, APEX2, COL12A1, ATP6V1C1, RMDN2, HAS3, LSAMP, WDR55, SHISA4, TMSB4X, IL1R1, FAM111B, SEPTIN3, CYB561, STXBP1, PLP2, PRPH2, AIF1L, POC1B-GALNT4, C1QL4, IRF2BP2, RPL4, PTRH1, KLF2,
SERTAD2, SSH2, RNF157, GTPBP6, SPRYD3, SNX16, ADRM1, COMMD5, PPIC, HADHB, HADHA, IRF2BPL, MSTO1, PRMT5, HIC1, POLR1D, WIF1, NOPCHAP1, EPHA6, B3GNT2, NPDC1, CD99, ZNF621, GSR, DDN,
WASHC5, ZNF266, RSRP1, SLC39A4, LAMC3, CNTF, CEP55, ARL4A, EEF1A2, PHGDH, NUMBL, EGR3, WDR74, IGSF9B, PLAGL1, MXRA7, TYRP1, OFD1, SLC4A11, HSPA5, SLC45A4, GALE, DGAT1, HGH1, SPRTN,
ALDH1B1, SATB1, TNIP2, KLHL29, DNAJC12, SFT2D2, DHX33, MMP10, DECR1, SLC35C1, SMYD3, GADD45B, CRELD2, MOB3C, GAN, ARHGAP27, SERINC5, ADCY8, ACLY, TRAPPC6B, FBXL15, DUSP12, WNT3, SOSTDC1, HSD3B7,
EEF1D, PLEKHB2, FERMT1, MRPL17, RNPEPL1, LDHB, ICOSLG, TOP1MT, CYBRD1, LRRK1, DUSP6, RPL15, MAP3K15, DOK7, GGH, CADM2, TXNL4B, RFLNB, HOXC12, UAP1, PRDM16, RIN3, PPFIA3, SIRT7, ARPC1B,
RRP1B, DCTD, HOXC9, PTPN18, NEIL3, PCNA, GOLIM4, LARP1B, BACE2, KCTD13, MSL1, SHD, PLBD1, FZD8, CD36, ACAD9, GRSF1, AGPAT3, PDGFA, AMIGO2, BMP7, TBL2, ACO1, TRAF4, NDUFAF6,
RPL8, MEOX2, ARHGAP20, JAK1, CDC42EP3, BHLHA15, MFAP3L, PODXL, PTGES, DDX3X, DMKN, CDC50A, LRRC7, NAV1, RNF4, TP73, KLF16, UBA52, SNAPC2, NOCT, CRYBG3, WDR90, CD63, LHX6, CLIC1,
PPP1CA, GATA2, ITPR1, NMT2, TCEAL6, PDCD7, TWIST2, AFF1

Down-regulated or lower (1261):
A1CF, AARS1, ABCA1, ABCA5, ABCD3, ABHD10, ABL1, ABL2, ABT1, ACACA, ACBD6, ACD, ACSL3, ACTA2, ACTN3, ACVR1C, ACVR2B, ACY3, ADAM17, ADAM19, ADAMTS3, ADAMTS5, ADAMTS6, ADGRA2, ADIRF,
ADM2, AFF4, AFG2A, AGAP1, AGAP2, AGK, AGL, AGO1, AGPAT1, AHCYL1, AHDC1, AKAP13, AKAP9, AKNA, ALDH1L2, ALG11, ALG5, ALG6, ALPG, ALPK2, ALX1, AMBRA1, AMOTL1, ANGPTL1, ANK2,
ANK3, ANKRD10, ANKRD17, ANKRD26, ANKRD30B, ANKRD40, ANO3, ANXA11, ANXA5, AOX1, AP2B1, APH1B, APOE, APOL1, APOL6, ARHGAP17, ARHGAP28, ARHGAP32, ARHGAP35, ARHGAP4, ARHGAP5, ARHGDIB, ARHGEF26, ARHGEF40, ARHGEF7,
ARID3A, ARID3B, ARIH1, ARL10, ARMC9, ARMCX2, ARMCX4, ARPC1A, ARX, ASH1L, ASNS, ASS1, ASXL3, ATF4, ATP11A, ATP11B, ATP1A4, ATP5F1B, ATP5PB, ATP6V1E2, ATRX, ATXN7L3B, B2M, B3GALT1, B3GALT6,
B4GALT5, BAALC, BABAM2, BAIAP2L1, BAZ1B, BAZ2B, BCAS3, BCAT1, BCKDHB, BCL2, BCL2L13, BCL9, BDP1, BEND4, BEX3, BICD2, BIRC6, BOC, BORA, BRCA1, BRCA2, BRCC3, BSN, BST2, BTN3A1,
BTN3A2, C16orf96, C1D, C1orf198, C21orf58, C2CD3, CA14, CACNA1G, CACNA2D1, CACNG7, CALD1, CAND1, CAPZA1, CARD16, CARS2, CARTPT, CASP1, CASP4, CASZ1, CBX5, CCDC18, CCDC8, CCDC80, CCDC93, CCN2,
CCND2, CCNE1, CCR1, CCR5, CCRL2, CD248, CD99L2, CDC123, CDC14A, CDC16, CDC50B, CDC7, CDH10, CDH2, CDH6, CDK4, CDK5RAP2, CDK6, CDK8, CDPF1, CECR2, CELF1, CELSR3, CEMIP2, CENPE,
CENPF, CEP350, CEP41, CEP78, CER1, CERT1, CGN, CHAC1, CHAMP1, CHD1L, CHD6, CHD7, CHRNA9, CKAP2, CLASP1, CLCN5, CLDN17, CLDN8, CNGA4, CNKSR3, CNN1, CNN2, CNN3, CNOT1, CNOT2,
CNOT6, CNTN4, CNTNAP2, COBLL1, COG3, COG5, COL1A1, COL1A2, COL4A5, COL6A3, COLGALT2, COMT, COTL1, COX4I1, COX6B1, CPA2, CPEB3, CPED1, CPLANE1, CPNE8, CPQ, CPSF3, CRABP1, CRABP2, CRISPLD1,
CRTC1, CSDE1, CSF1, CSRNP3, CSTF2T, CTNNA2, CTTNBP2NL, CUL4A, CXXC4, CYB5R2, CYP1B1, CYP20A1, DAB2IP, DACT3, DAZAP1, DBT, DBX2, DCAF16, DCAF5, DCBLD2, DCDC1, DCP2, DDAH1, DDHD1, DDIT4,
DDR2, DDX20, DDX60, DENND5A, DENND5B, DGKH, DGKK, DICER1, DIDO1, DIP2B, DIPK1B, DIS3, DLG1, DLK1, DLX5, DLX6, DMD, DMXL2, DNA2, DNAJC13, DNASE1, DNM1, DNMT3A, DNMT3B, DNTTIP2,
DOCK9, DOLK, DSE, DSEL, DST, DTX3L, DYNC1H1, DYRK1A, DZIP1, DZIP3, EBF2, EBI3, EEF1AKMT1, EEIG2, EHMT1, EIF3F, EIF4B, EIF4EBP1, EIPR1, ELAVL3, ELFN1, ELMO2, ELOVL2, EMC10, EML1,
EMP1, ENO3, EPB41L2, EPHA3, EPHA7, EPHB3, EPN2, EPPK1, EPRS1, EPS15, ERAP1, ERAP2, ERC1, ERRFI1, ESD, ESRRG, ETV5, ETV6, EVI5, EXO5, EXOC6B, EXOSC8, EXTL3, EYA4, F2R,
FABP3, FADS2, FAM120B, FAM13A, FAM193A, FAM222B, FAM234B, FAM43B, FAR2, FARP1, FAT1, FBLIM1, FBN2, FBXL19, FBXL7, FBXO38, FCGRT, FCHO1, FERMT2, FGA, FGF18, FGF20, FGF21, FGF5, FGFBP3,
FGL1, FIBIN, FIGN, FIGNL2, FILIP1L, FKBP3, FKBP8, FLNA, FLOT1, FLRT3, FMN1, FMNL2, FNBP1L, FNDC3A, FNIP2, FOXL2, FOXL2NB, FOXN3, FREM1, FREM2, FRMD6, FRY, FSTL1, FTH1, FTL,
FZD2, FZD9, GABARAPL1, GADD45A, GALNT2, GAPVD1, GAREM1, GARRE1, GARS1, GATA5, GBE1, GBP1, GBP2, GCLM, GDAP1, GFPT2, GFY, GIMAP5, GIPC1, GLI2, GLI3, GLMN, GLT8D2, GLYR1, GNAI3,
GNAS, GOLT1A, GPATCH8, GPC6, GPD2, GPHA2, GPM6A, GPRIN3, GPX8, GRAPL, GRB10, GRB14, GREB1, GREB1L, GRIA3, GRIA4, GRID2, GRIK1, GRIN3A, GSAP, GTF2B, GTF2H2C, GTF2H3, H1-2, H1-3,
H2AC11, H2AC20, H2AC4, H2BC14, H2BC4, H2BC9, H3C7, H3Y1, H3Y2, H6PD, HAND2, HDAC8, HDHD2, HDX, HELZ, HEY1, HFM1, HIF1A, HIPK1, HIRA, HLA-B, HLA-C, HLA-DMB, HLA-E, HMGA2,
HMGB2, HMGN5, HOMER1, HOXB4, HOXB5, HOXB7, HOXB8, HOXB9, HOXC8, HOXD10, HOXD3, HOXD4, HOXD8, HOXD9, HPSE2, HS2ST1, HSPH1, IARS1, IFI35, IFIT3, IFITM1, IFITM3, IFNG, IFT140, IFT54,
IFT88, IGF1R, IGF2BP1, IGFBP2, IKZF2, IL18R1, IL21R, IL26, INA, INAVA, INPP4B, INSIG2, INSR, INTS1, INTS6, INTS6L, IPO5, IPO9, IRF1, IRF9, IRS1, ISL1, ITGA1, ITGA5, ITGA8,
ITGB1, ITM2C, ITPRID2, JADE3, JAG1, JARID2, JDP2, JMJD1C, JPH1, JUP, KANK2, KANK4, KANSL1, KAT6A, KAT6B, KBTBD6, KBTBD7, KCND2, KCNH2, KCNJ2, KCNMA1, KCTD20, KDM3B, KDM4A, KDM4E,
KDM5A, KDM5B, KDM6A, KHDC1L, KIAA0232, KIF21A, KIFAP3, KIRREL1, KLF3, KLHDC10, KLHDC3, KLHDC8A, KLHL12, KLHL13, KLHL14, KLHL5, KMT2A, KMT2C, KNTC1, KPNA3, KPNA6, KRT222, KXD1, KYAT3, L3MBTL4,
LACC1, LAMA1, LAMC1, LAMP1, LARP6, LASP1, LATS2, LAYN, LCOR, LDLR, LGALS3BP, LGR4, LGR5, LHX8, LIF, LIN28A, LIN28B, LIPK, LMNB1, LMO4, LMOD1, LNX2, LOC112694756, LONP1, LOXL2,
LPCAT1, LPIN3, LRBA, LRCH1, LRIG2, LRP10, LRP1B, LRP6, LRRC8B, LRRC8D, LRRTM1, LRRTM4, LYSMD1, LZTS1, MAB21L1, MACF1, MAGED2, MAGEF1, MAGI3, MALT1, MAMDC2, MAN1A2, MAP1B, MAP2K6, MAP3K1,
MAP3K4, MAP3K9, MAP4K4, MAP7D2, MAPK8IP2, MARCHF4, MARS1, MBNL3, MBTPS2, MC5R, MCAM, MCCC2, MDFI, MDGA1, MDGA2, MDM4, MED13L, MED29, MED4, MEF2C, MEGF8, MEIS3, METAP1, METAP1D, METAP2,
METTL9, MFAP2, MFAP3, MGA, MGAT4C, MGP, MICU3, MITF, MLLT11, MMP12, MMRN1, MNAT1, MOGAT3, MOV10, MPP2, MPP3, MRE11, MRPS33, MRTFA, MRTFB, MSH6, MSRB2, MSX1, MTA3, MTCH2,
MTF2, MTOR, MTUS1, MUC12, MUC15, MYCBP2, MYH14, MYL9, MYOF, N4BP2L2, NAALAD2, NAB1, NACC2, NASP, NAT8, NAV3, NBEA, NBPF19, NBPF8, NCAPD3, NCOR1, NDNF, NECTIN2, NEDD4L, NEFH,
NEFL, NEK9, NELL2, NEO1, NES, NETO1, NEXN, NF1, NFAT5, NFATC4, NFKBIZ, NFX1, NHSL2, NID1, NID2, NINL, NIPBL, NKX6-2, NLGN4X, NLRC5, NLRP2, NME4, NMI, NMT1, NOL7,
NOTCH2, NOTCH3, NOVA2, NOX4, NPIPB5, NPL, NQO1, NR2E1, NR6A1, NRK, NRXN1, NSD1, NTF4, NTNG2, NTS, NUAK2, NUDT12, NUDT15, NUFIP1, NUP153, NUP155, NUP88, NUP98, NVL, NXPH1,
OAZ2, OBI1, OLFM3, ONECUT2, ORC5, OSTN, OTOA, PAAF1, PABPC5, PAK4, PALLD, PALM3, PAN3, PARD6B, PARP14, PARP4, PARP8, PARP9, PAX2, PAX9, PBX1, PBX3, PCDH10, PCDH11X, PCDH15,
PCDH9, PCDHB16, PCID2, PCK2, PCM1, PCOLCE, PCYT1B, PDAP1, PDCD4, PDE3A, PDGFRA, PDGFRL, PDLIM5, PDLIM7, PDS5B, PDZD2, PEAK1, PELI1, PHC1, PHF21A, PHF3, PHGDH, PHOX2B, PHTF1, PIK3C2B,
PIK3CA, PIK3CB, PKHD1, PKN2, PKP4, PLAGL2, PLAU, PLAUR, PLCG1, PLEKHA5, PLEKHG2, PLOD2, PLS3, PMEPA1, PML, PMP22, PNMA8B, POLD3, POLR1A, POLR3A, POMK, POSTN, POU2F1, POU3F4, PPM1L,
PPME1, PPP1R3B, PPP2R2B, PPP3CA, PRAMEF12, PRDM8, PRKCH, PRKD3, PRKDC, PRLR, PRMT6, PROB1, PROSER1, PRR14L, PRRC2B, PRRX1, PRTG, PSAT1, PSD3, PSMA5, PSMC3, PSMD1, PSPC1, PSPH, PSRC1,
PTBP2, PTGFRN, PTPN13, PTPN14, PTPRD, PTPRG, PUDP, PUS10, PWWP3B, PXDN, PXMP4, PYGM, QPRT, RAB3GAP2, RABGAP1, RAD54L2, RADX, RALGAPA1, RANBP17, RAP1GAP2, RASA3, RASGRP2, RBFOX2, RBM17, RBM26,
RBMXL1, RBPMS, RC3H1, RCAN1, RCBTB2, RCC2, RDH10, RERE, RERG, RERGL, RFC3, RFX3, RFX7, RGS1, RGS16, RGS2, RGS21, RGS3, RHBDD1, RHOC, RIC8B, RIMKLB, RIMOC1, RIMS2, RIOX1,
RNASE12, RNASEL, RNF115, RNF20, RNF213, RNF216, RNF31, RNF38, ROBO1, ROBO2, ROCK2, RORB, RPA4, RPAP2, RPRD2, RPS6KA3, RPSA2, RREB1, RSBN1, RSF1, RSRC1, RUNX2, RWDD3, S100A1, SALL2,
SALL4, SAMD9, SAP18, SARS1, SAXO6, SCAND3, SCN2A, SCN3A, SCN7A, SCN9A, SDC2, SEC14L2, SEC14L3, SEC22B, SEC31A, SECISBP2L, SEMA3A, SEMA4D, SEMA6A, SERPINE1, SERPING1, SERPINH1, SESN1, SESN2, SETD5,
SH2D4A, SH3BGRL2, SH3BP4, SH3GLB1, SH3YL1, SHC3, SHISA5, SHOX2, SHROOM3, SHROOM4, SIK2, SIKE1, SIN3A, SINHCAF, SIPA1L1, SIRT2, SIX1, SIX3, SIX4, SIX6, SLC15A3, SLC16A1, SLC16A13, SLC18B1, SLC1A3,
SLC20A2, SLC25A13, SLC25A15, SLC25A21, SLC25A23, SLC25A24, SLC25A4, SLC34A2, SLC39A10, SLC39A3, SLC3A2, SLC44A1, SLC44A2, SLC5A12, SLC6A18, SLC7A1, SLC7A11, SLC7A2, SLC7A3, SLC7A5, SLC7A8, SLC8A1, SLC9A8, SLF2, SLIT2,
SMAD6, SMARCA1, SMARCAL1, SMARCD1, SMIM34, SNAI2, SNCA, SNRPN, SNX27, SNX7, SOCS3, SORCS1, SORD, SORL1, SORT1, SOS1, SOX4, SOX9, SP100, SP8, SPARC, SPECC1L, SPRED1, SPRED2, SPRY2,
SRCIN1, SRD5A3, SREBF1, SSBP2, SSBP3, SSU72L2, ST7L, ST8SIA3, STAT1, STAT5B, STC2, STEEP1, STK17B, STK24, STK40, STRA6, STRIP1, STX17, STX18, STX3, STXBP3, STYXL2, SUCLA2, SUGT1, SUPT20H,
SVIL, SWAP70, SYNJ2, SYNM, SYNRG, SYT1, TAB2, TACC2, TADA2A, TAF11L11, TAF11L12, TAGLN, TAMALIN, TANC1, TANC2, TARS2, TAS2R10, TBC1D23, TBC1D4, TBKBP1, TBX18, TCF7L1, TEAD3, TENM3, TERT,
TES, TET1, TET2, TFAP2C, TFDP1, TFPI, TFPI2, TFRC, TGFBR3, TGIF2, THBS1, THBS4, THSD4, THUMPD3, TIAM1, TIGD2, TIMELESS, TIMP3, TIPARP, TJP1, TLCD4, TLE3, TLE4, TLR3, TLX3,
TM4SF18, TM4SF4, TM9SF2, TMC6, TMEM126B, TMEM178A, TMEM18, TMEM200C, TMEM223, TMEM47, TMEM63B, TMEM9, TMPRSS4, TMTC2, TMTC4, TNKS2, TNN, TNNC1, TNNT1, TNRC6B, TOMM40, TP53BP1, TP53INP1, TPM1, TPP2,
TRERF1, TRHDE, TRIM2, TRIM33, TRIM44, TRIM49B, TRIM56, TRIM6-TRIM34, TRIM64B, TRIM69, TRIM71, TRIM9, TRIP12, TRMT13, TRPA1, TRPC4, TRPM3, TSC22D1, TSEN15, TSPAN6, TTC21B, TTF2, TTLL4, TUBGCP3, TUBGCP5,
TUG1, TXNDC16, UACA, UBA6, UBAC2, UBE2H, UBE2L6, UBFD1, UBQLN2, UBR1, UBR7, UBXN7, UCHL1, UCHL3, UCP2, UFM1, UGCG, UGGT2, UGT3A2, UNC13A, UNC5C, UPF3A, UQCC1, USH2A, USP12,
USP13, USP18, USP33, USP34, USP48, USP51, USP9X, USPL1, UTP20, UTRN, VANGL2, VAPB, VASP, VAV3, VCAN, VCL, VGF, VIM, VLDLR, VMO1, VPS35L, VPS37A, VPS39, VWA8, WAPL,
WARS1, WASF2, WASF3, WBP2, WDFY1, WDFY3, WDR19, WDR25, WDR3, WDR33, WDR77, WIPI2, WNK3, WWC2, WWTR1, XAF1, XIRP2, XKRX, XPO4, XRCC5, YARS1, YEATS2, YLPM1, YPEL4, YWHAQ,
ZBTB26, ZBTB37, ZC3H13, ZC3H18, ZCCHC8, ZDHHC2, ZDHHC20, ZER1, ZFAND3, ZFHX2, ZFHX4, ZFP62, ZFP82, ZIC1, ZIC4, ZMYM2, ZMYM3, ZMYM4, ZMYND8, ZNF106, ZNF107, ZNF195, ZNF292, ZNF33A, ZNF33B,
ZNF362, ZNF367, ZNF398, ZNF407, ZNF423, ZNF439, ZNF462, ZNF507, ZNF514, ZNF516, ZNF521, ZNF532, ZNF564, ZNF609, ZNF618, ZNF626, ZNF644, ZNF652, ZNF66, ZNF678, ZNF681, ZNF71, ZNF714, ZNF717, ZNF718,
ZNF724, ZNF730, ZNF737, ZNF738, ZNF776, ZNF808, ZNF845, ZNF875, ZNF91, ZNHIT6, ZPLD1
